SYK CPC001 HCC515 6H:BRD-K11927976-050-01-1:10
Homo sapiens, KEA3, L1000FWD kinase drug targets library

Content: genes that change under drugs that target the kinase (L1000)

Genes (433):
ABL1, ACADM, ACADVL, ACKR3, ADA2, ADAM9, ADNP, ADO, ADORA2B, AEBP1, AGR2, AHR, AKR1C3, ALDH3A2, ALOX5AP, AMD1, AMT, ANXA5, APOD, ARHGEF2, ARHGEF3, ARHGEF7, ARID4B, ARL4A, ARL4C,
ASB13, ASPN, ATP11B, ATXN7, AVPI1, AZGP1, BAG2, BAG3, BAG5, BAG6, BBIP1, BCAR3, BCL10, BCL6, BEX3, BEX4, BHLHE40, BIRC3, BRPF1, BSCL2, BSG, BTG1, BTG2, C5AR1, CA12,
CALD1, CANT1, CAP2, CAPN1, CAPZB, CAV1, CAV2, CCN5, CCNA2, CCND2, CCNF, CCNG2, CD24, CD47, CD93, CDC25B, CDC42EP4, CDCA4, CDKN2AIP, CEACAM5, CEBPB, CEBPD, CH25H, CHST2, CILP,
CITED2, CKAP4, CLDN4, CLIC1, CLP1, CNOT2, CNOT4, COL5A1, COMMD8, COMP, COXFA4L2, CPA3, CREBBP, CRELD2, CRKL, CRLF1, CRYAB, CSNK1D, CSTF2T, CTDSP2, CXCL10, CXCL2, CYB5R4, DCLRE1C, DDIT4,
DDOST, DDX28, DENND1B, DEPTOR, DNAJB1, DNMT3B, DUSP1, DUSP4, DUSP5, DUSP6, DUSP7, DYRK1A, DYRK2, EEIG1, EFHC1, EGR2, EIF4ENIF1, EIF4G3, EIF5, ELF3, ENC1, ENOSF1, ERLIN2, F2RL1, FABP4,
FABP7, FADD, FAM107A, FBXL14, FBXO34, FEM1B, FEM1C, FEZ2, FGFR4, FHL2, FKBP2, FLT1, FN1, FOCAD, FOSL1, FOXG1, FRMD4B, GABRP, GALNT6, GAS6, GBE1, GNG10, GPATCH8, GPM6B, GREM1,
GSPT2, H2AC6, H2AX, H2BC5, HCCS, HERPUD1, HES1, HEXIM1, HIC2, HLA-C, HMGCR, HNRNPH1, HOXB7, HOXC6, HSD17B4, HSPA14, HSPA1A, HSPA2, HSPA8, ID1, ID2, ID3, IER2, IER3, IER5,
IFI6, IFT57, IGHD, IL1R2, IL6ST, IMP3, ISG15, ISG20L2, ISOC1, ISYNA1, JADE2, JMJD6, JUN, JUNB, KAT6A, KCNN4, KDM3A, KDM5B, KEAP1, KIAA0753, KIF2A, KIF5B, KIN, KLF10, KRT14,
KRT15, KRT19, KRT6B, LCMT2, LPAR2, LRIF1, LTF, MAB21L2, MAD2L1BP, MAFB, MAFF, MAP4K4, MAPT, MAT2A, MCL1, ME1, METTL18, MEX3C, MFAP1, MGLL, MIEF1, MKNK2, MLF1, MLPH, MNAT1,
MOAP1, MPPED2, MRFAP1L1, MSLN, MSX1, MTF2, MYC, NAT8, NCK1, NDE1, NEDD9, NET1, NFKBIA, NGDN, NINL, NOAZFP, NPR3, NPY1R, NR3C1, NRBF2, NRIP1, NRN1, NTRK2, NUCB1, NUDT4,
OBI1, OTUB1, PAN2, PARP2, PAX5, PBX3, PCK1, PDE10A, PDGFRL, PDIA6, PDLIM1, PDP1, PECAM1, PEG3, PER2, PEX11B, PFKFB3, PFKP, PHC2, PHF20, PHLDA1, PHLDA2, PIK3R1, PIP, PLA2G2A,
PLAGL2, PLAT, PLBD1, PLCB3, PLEKHA5, PLEKHF2, PLK2, PMP2, PODXL, PPIC, PPM1B, PPP1R14B, PPP2R3C, PRDX3, PRKCI, PRKD1, PSMB9, PTGES, PTN, PTPRO, PTPRZ1, PTX3, PURA, RAB14, RAB9A,
RANBP6, RBM12, RBM15, RBPMS, RCN2, RCOR1, RELN, REXO2, RGL2, RGS16, RGS2, RIPK4, RND3, RNF111, RNF38, RNF4, RPL26L1, RPP38, RRAGC, RRP12, RSBN1, RUFY1, RUNX3, S100A6, S100A8,
S100A9, S100B, SAP30, SATB2, SCAF8, SCAND1, SCGB1D2, SCGB2A1, SDC2, SEC24B, SECISBP2L, SERPINB5, SERPINF1, SERTAD2, SETD5, SFRP1, SGK1, SH3BGRL3, SLC16A1, SLC20A1, SLC30A1, SLC5A6, SLC61A1, SLC6A14, SLPI,
SMAD1, SMAD3, SMAD7, SNX11, SON, SORBS2, SOX4, SOX9, SPATA2, SPATS2L, SPRED2, SPRR3, SPRY2, SSR1, STIL, STMN1, SULF1, SUV39H1, SYBU, TACSTD2, TAGLN, TAP1, TBCC, TCIRG1, TCN1,
TCTN3, TFAP2C, TFF1, TFPI2, TGFBR2, TGFBR3, TGM2, THBS2, THY1, TIAM1, TIMP3, TIPARP, TLE1, TLE2, TM4SF1, TMEM45A, TMEM47, TNNC1, TOB1, TOB2, TPM2, TRIB2, TRIB3, TRIM2, TRIM32,
TRIM68, TRMT112, TSC22D1, TSC22D2, TUBA4A, TUFT1, TUSC3, TXNIP, UBXN8, UGCG, USP1, UTP3, VAV3, VPS52, WDR37, WDR82, WEE1, XBP1, ZBTB20, ZC3H12A, ZCCHC2, ZCCHC24, ZDHHC7, ZFP36L1, ZFP36L2,
ZNF12, ZNF189, ZNF217, ZNF281, ZNF292, ZNF423, ZNF443, ZNF91
